Organism: Homo sapiens
Source: Harmonizome dataset LINCS L1000 CMAP CRISPR Knockout Consensus Signatures
Set type: gene perturbation
Association: gene-gene associations by differential expression of gene A following perturbation of gene B
Measurement: gene expression by L1000 assay

Increased expression (249):
ARHGAP29, GNAS, FABP4, PLAAT3, COL15A1, ASPN, CXCL9, NXN, TSPAN4, CCL19, AMDHD2, RRAGA, TNS3, DNAJA3, CD40, HOXC6, RIN2, GNA11, DPT, CLGN, COL6A2, FBLN2, IRS1, SH3BP4, MMP1,
PDGFC, LUM, PMP22, SLC24A3, NEAT1, GNG11, VWF, RGS5, XIC, PIEZO1, PILRB, PPP3CA, IRS2, ADGRF5, LAMA5, ANPEP, PNN, ZCCHC14, GOLGA8A, BAD, FASN, SFRP1, SKIC2, PLXNB2, ARNT2,
TBC1D9, NBPF10, NPY1R, CCNL2, ZDHHC11, PKD1P1, IRAK1, CALD1, PDGFRL, GAPDH, PSCA, GREM1, MGLL, PAN2, BTBD3, KANK2, NINL, AOC3, ADH1B, CHKA, APOD, SQLE, ACSL1, CROCCP2, CAV1,
CRISPLD2, SETD5, CXCL13, DYNLL1, DNMT1, PEG10, SLIT2, OSR2, F13A1, TM4SF4, RAMP1, MFAP5, COL16A1, RAB38, NOTCH2, MPDZ, MAGEA3, ZNF512B, PLEC, NID1, SCUBE2, CCNA2, KANK1, UBR4, CD320,
CPSF1, HHEX, MOK, NELL1, STIP1, NPIPA1, TIMP3, SNAI2, CHN1, MMP11, SIDT2, CILP, SNRNP70, EDRF1, DDX3X, CTSK, ACSL3, CDH5, MXRA5, AADAC, GAA, ELK3, PXDC1, TNS1, DCN,
ETS2, AKR1C3, EPS8, TJP2, ADCY9, ARG2, COL1A1, CCNG2, KLC1, UPF3A, NAXD, PPL, NUPR1, ARHGEF40, MITF, AMOTL2, TENT4A, GATA2, FARP1, INHBB, EIF3B, GPNMB, DVL1, LGR4, SASH1,
CLEC3B, LRP5, LAMB2, CCL2, ZSWIM8, TIMP1, EDNRA, INPP5A, AGR2, GOLGA4, COL10A1, CP, SPON2, PDZRN3, FILIP1L, DEGS1, DAAM2, ALDH1A1, AEBP1, LY6E, VARS1, MEIS1, SLCO4A1, SLC20A1, ADIRF,
STK25, TNK2, ZCCHC24, PHF10, HMGN3, PLXND1, C3, ITIH5, ADIPOQ, PLA1A, PLCB3, EML3, MLPH, CBX6, TBX3, SRRT, AKAP8L, DPP4, NPHP4, PLXNB1, NUMA1, IFT122, WDR26, SPARCL1, SLC43A3,
AKR1C1, GAS1, DUSP7, SEC14L1, NOTCH2NLA, RAD9A, AGRN, INTS1, STK39, IGF1, FIS1, GOLM1, KRT7, AMIGO2, KLK11, FBLN1, ELAC2, TRMT112, NKTR, COL4A2, HIP1R, TSPAN9, FAM13A, ADGRL4, NFATC3,
BCHE, ADIPOR2, TMPRSS4, TBC1D16, HOXB2, MAGED1, TGFB1I1, CHD4, OTUD4, ADGRG6, GGA1, ESPL1, UBA1, FGFR2, BANP, SPAG9, SMARCA1, GAREM1, LAMB1, ATG4B, OBSL1, AKR1B1, ETNK1, MORC2

Decreased expression (249):
FABP7, S100A8, IKBKE, PADI2, CEMIP, S100A9, PI3, TPM4, ALOX5AP, IFITM1, CXCL8, MMP12, CHI3L1, PAK1, IL2RG, MAL, FAR2, GAP43, CALB1, NOX1, SLC2A3, GCA, NTRK2, S100A7, MAP2K6,
LCN2, PRKCQ, RHOB, PPBP, ATP10B, CEACAM5, SIRT3, CHEK2, AOC1, CTSS, SPRR3, EIF1AY, SRPX2, TSPAN31, PTPRZ1, LTBP1, PARM1, LAPTM5, YWHAH, NAMPT, RUBCNL, ERAP2, PITX3, RGS4, OGFOD1,
SLPI, CD200, NDFIP1, PLAUR, LTF, AK4, IFITM2, SELL, NEBL, BCL2A1, TNFAIP3, SLN, STAC, PRUNE2, DNTT, FERMT1, PCSK1, TCEAL1, ASCL1, PMP2, NUDT4, IER3IP1, GLIPR1, NRCAM, RCAN1,
MAGT1, SH3BGR, CRABP1, TOX, NMRK1, ARID4A, SERPINB1, BCL11A, PDZK1IP1, CD48, GYPC, GTPBP8, AKAP8, PNMA2, ALCAM, GPM6B, AUTS2, DOK5, CD3E, NRN1, LYN, TRMT2B, ENC1, STK38L, PTPRN2,
RGS10, NDRG1, RPS4Y1, DAZAP2, LEFTY1, GFAP, FPR1, KDM5D, KRT20, CLDN7, ADORA2B, SULT1B1, ADM, FMO4, VSNL1, ZNF140, PTHLH, ZNF274, RBM34, ATP8A1, MEG3, TM6SF1, ID4, CLDN8, HCLS1,
CASP1, FAIM2, GPA33, FAM107A, TPK1, ARHGAP26, PLP1, GPSM3, SMAGP, ARPC5, TREM1, PTPRO, CST7, CD52, LCK, BNIP3L, CLNS1A, AMACR, YIPF5, PELI1, FOLR1, CLCA1, ANXA1, SELENOT, NR1H2,
CEACAM7, COG7, LMNB1, SATB2, SCGB2A1, HLA-F-AS1, FXYD5, BIN1, LRRN3, PLIN3, ALDH5A1, SLC35A5, LCP1, ITM2A, PGK1, SCRG1, MEN1, DNAJC7, NTS, AK5, PTPN22, CD59, S100B, ISG20, ACOX2,
AZIN1, ATP1B2, PRODH, LTA4H, SERPINA1, CLCA4, TMOD1, DLK1, ERAP1, FYB1, SYK, APOBEC3A, CD2, ZNF277, YWHAE, DIRAS3, BAX, SYT1, SSBP3, TMEM176A, F3, WFDC1, ADD3, TMEM14A, ZNF430,
AGT, UQCRC2, SOX10, MS4A12, SFXN1, GATC, USP14, TAF7, HMGCS2, FGGY, MRPS33, ANKRD13C-DT, HSPA8, IL10RB, CLDN10, CX3CR1, ASH2L, SSR3, BMP7, WFDC2, AP1S1, NELL2, CDC42, CD69, TCF7,
LGALS9, GUCY2C, MEF2C, SERPINA3, THAP1, HILPDA, MR1, CHI3L2, IL1R2, TAGLN3, LY75, ZMAT3, SKIC8, LSM1, B4GALT6, DCUN1D4, GGH, NCF2, MNDA, ABHD11, SPINK5, CA12, MCTP1, PKIA

Gene set: RAPH1
Ras association (RalGDS/AF-6) and pleckstrin homology domains 1.  (NCBI Entrez Gene Database, 65059)
Link: https://ncbi.nlm.nih.gov/gene/65059
